Organism: Homo sapiens
Source: Enrichr library LINCS L1000 Chem Pert
Set type: genes differentially expressed after treatment with a drug or compound
Resource: https://clue.io/

Up-regulated or higher (45):
- ABCC3 (ATP binding cassette subfamily C member 3)
- ACSF2 (acyl-CoA synthetase family member 2)
- ADM (adrenomedullin)
- AGL (amylo-alpha-1,6-glucosidase and 4-alpha-glucanotransferase)
- AKT1 (AKT serine/threonine kinase 1)
- AOX1 (aldehyde oxidase 1)
- ATG9A (autophagy related 9A)
- ATP6V0C (ATPase H+ transporting V0 subunit c)
- BMAL1 (basic helix-loop-helix ARNT like 1)
- CAPZA2 (capping actin protein of muscle Z-line subunit alpha 2)
- CDC40 (cell division cycle 40)
- CDC6 (cell division cycle 6)
- CDKN2D (cyclin dependent kinase inhibitor 2D)
- CRB1 (crumbs cell polarity complex component 1)
- DACT1 (dishevelled binding antagonist of beta catenin 1)
- DCAF8 (DDB1 and CUL4 associated factor 8)
- DHDDS (dehydrodolichyl diphosphate synthase subunit)
- DNAI2 (dynein axonemal intermediate chain 2)
- DUSP7 (dual specificity phosphatase 7)
- EIF3G (eukaryotic translation initiation factor 3 subunit G)
- EPHA3 (EPH receptor A3)
- ESR1 (estrogen receptor 1)
- GNA11 (G protein subunit alpha 11)
- GPER1 (G protein-coupled estrogen receptor 1)
- IL17RB (interleukin 17 receptor B)
- KIR3DL1 (killer cell immunoglobulin like receptor, three Ig domains and long cytoplasmic tail 1)
- MAP2K2 (mitogen-activated protein kinase kinase 2)
- OR2W1 (olfactory receptor family 2 subfamily W member 1)
- PLSCR2 (phospholipid scramblase 2)
- PLSCR4 (phospholipid scramblase 4)
- PLXNA1 (plexin A1)
- PLXNB1 (plexin B1)
- PODXL (podocalyxin like)
- POLR3F (RNA polymerase III subunit F)
- RFPL2 (ret finger protein like 2)
- RFX1 (regulatory factor X1)
- RNASEH2A (ribonuclease H2 subunit A)
- RPL31 (ribosomal protein L31)
- SLC29A1 (solute carrier family 29 member 1 (Augustine blood group))
- SLC30A10 (solute carrier family 30 member 10)
- SNAPC3 (small nuclear RNA activating complex polypeptide 3)
- SRGN (serglycin)
- TANK (TRAF family member associated NFKB activator)
- TBC1D1 (TBC1 domain family member 1)
- TMPRSS3 (transmembrane serine protease 3)

Down-regulated or lower (47):
ABAT ABHD5 ACKR4 AFP AGFG2 ALDOB ARHGAP25 ASS1 ATAD2 ATP6V0A1 ATP6V0E1 ATXN2L BBIP1 BEX4 BTF3P11 CD80 CH25H CNOT8 COPS7B CTBP2 CYP2A7 DICER1 DLEC1 DYRK2 EIF3A
ERG28 FAT1 GUCY1B1 HBS1L HUNK IL1A ILK IMPG1 KNL1 LDB3 LINC03124 NFE2L2 PCDH1 RGS10 RTN2 RTN3 TNIP1 VIPAS39 ZNF132 ZNF821 ZNF83 ZNF862

Gene list: CPC014 HCC515 6H-g-201-10.0
